Organism: Homo sapiens
Source: Enrichr library L1000 Kinase and GPCR Perturbations
Set type: genes differentially expressed after knockdown, knockout, mutation or overexpression of the named gene
Resource: https://clue.io/

Up-regulated or higher (300):
ABCC9, ABCD4, ABCF2, ACADS, ACRV1, ACTG1, ADCY1, ADCY10, AGFG2, AGRP, AHCYL2, AKAP4, ANO10, APBA1, APP, ARNT, ASB4, ATF7IP2, ATXN2, ATXN3, ATXN7L1, B4GALT1, BAIAP3, BARX1, BMP3,
BMP7, BOK, BORCS6, BRAP, BRD7P3, BRF1, BRSK2, C3orf36, C5AR2, CAB39L, CACNA1B, CACNA1I, CADPS, CAPN11, CBLB, CCDC82, CCDC85B, CCDC9, CCIN, CCR4, CCT8, CCT8L2, CDH15, CDKL5, CDKN2B,
CDX2, CFAP410, CHIA, CHRNE, CLN8, COL19A1, COPE, COX7C, CPLX2, CRACDL, CRHR1, CTAGE1, CYTH3, DAB1, DDX54, DGKQ, DIO3, DKFZP434A062, DLG4, DOHH, DRD3, DYNC1LI2, DYRK3, ECE2, EDA,
EEF1A1, EIPR1, EVX1, FAM106A, FAM110D, FAM215A, FASLG, FER1L4, FFAR3, FN3K, FOXN1, FSCN2, FSTL4, FZD8, GFER, GFRA2, GHSR, GIPR, GNAT1, GP9, GPLD1, GRIN1, GRK1, GRTP1, GSG1,
GUK1, H2BC13, H3-4, HAAO, HLA-DOA, HLCS, HMG20A, HNF1A, HNRNPU, HOXB8, HPS4, HS3ST1, IGFALS, IL23A, KCNE2, KCTD17, KCTD2, KIAA1654, KIAA1661, KLF15, KLHL12, KLHL20, KPLCE, KRT33B, KRTAP5-9,
KSR1, KXD1, L3MBTL1, LFNG, LIG3, LINC02249, LOC100294145, LOC100506571, LOC145678, LOC399904, LOC729164, LRCH4, LRP2BP, MAGEC2, MAMLD1, MAP3K13, MAP4, MAPK4, MAPK8IP1, MAPK8IP2, MAX, MED9, MGC2889, MSC, MTNR1B,
MTUS2, MUC3B, MVD, MYEF2, MYLK, NBR2, NDOR1, NEUROG3, NHERF4, NOX5, NPFFR1, NR1I2, NR5A1, NT5M, NUDT7, NUP133, NXF2, NYX, ONECUT1, OPA3, OR11A1, OR2H2, OR3A2, OR6A2, OR7A10,
OR7C1, OXCT2, PAPOLG, PARD6B, PARP4, PAX7, PCDH1, PCDH11X, PCDHGA1, PCNX2, PDAP1, PDIA2, PDZD7, PIGQ, PITX3, PIWIL2, PLCH1, PLEC, PLSCR2, POLL, PRDM11, PRKAB2, PRPS1L1, PRX, PSD,
PTGIR, RAB27A, RASGRF1, RBM25, RBMXL2, RDH8, RENBP, RGS11, ROM1, RPL18, RPL23A, RPL27, RPL32, RPL41, RPL6, RPS13, RPS18, RPS27, RPS2P45, RPS3, RPS6KA6, RUNX1, SARDH, SCN2B, SCN8A,
SEC14L3, SEMA6D, SERGEF, SFSWAP, SHARPIN, SHH, SIT1, SLC13A2, SLC18A3, SLC19A4P, SLC24A1, SLC26A1, SLC6A13, SLC9A3, SLC9A5, SMARCD2, SMIM2, SP3P, SPTAN1, SRRM2, SUPT20H, TACR1, TAOK2, TAS2R13, TAS2R3,
TBL3, TBX4, TCTN1, THRB, TLE6, TMCO6, TMEM8B, TNFRSF13B, TNK1, TNPO2, TPT1, TRAV8-3, TRBC2, TREX2, TTC22, TTLL5, TUB, UBE2D3, UBQLN3, ULBP1, ULK4, USP2, USP22, USP27X, VIPAS39,
VRTN, VSX1, WASF3, WDR59, XCR1, XYLB, YIF1B, YJU2B, ZBTB7A, ZBTB7B, ZBTB7C, ZFTRAF1, ZFYVE9, ZKSCAN5, ZNF208, ZNF3, ZNF446, ZNF460, ZNF471, ZNF506, ZNF586, ZNF771, ZNF81, ZSCAN2, ZXDB

Down-regulated or lower (300):
ABCA11P, ABCD2, ACTB, ADAMTS20, ADAMTS3, ADAMTS8, ADCK2, AFG2B, AGPS, AKAP5, ALX4, ANAPC13, ANKRD34C, ANXA7, ARMC7, ARR3, ARSB, ATF6B, ATP5MC2, ATP6V0B, B4GALNT1, BCORL1, BLTP1, BRCA2, BRME1,
BTC, BUB1, CA5A, CA5BP1, CACNG1, CACNG4, CASR, CBX8, CCDC30, CD5L, CDADC1, CDC25C, CDK4, CDY1, CENPI, CENPQ, CEP135, CEP162, CEP41, CEP85, CFAP70, CHAF1B, CHD2, CHEK1, CHRM5,
CNGB3, CNTN5, CPLANE1, CRB1, CRYGA, CYB561, DCAF17, DCUN1D4, DDIT3, DDR1-DT, DENND1B, DONSON, DRG2, E2F1, EDRF1, EIF1, EIF3J, ELSPBP1, EPHA5, EPN2, EPOR, ERC1, ERC2-IT1, F2RL3, FAM124B,
FAM131B, FAM186A, FAM66D, FGF12, FGF23, FLJ11292, FLJ21369, FLRT1, FOXD2, FOXE3, FRAS1, FRMPD4, GABRA3, GABRG3, GAD2, GFM1, GGA2, GLT8D1, GMNN, GNAS, GNS, GPR21, GRM1, GTPBP10, GYPE,
H2AX, H4C7, HBS1L, HCRT, HCRTR2, HECW1, HERC3, HIVEP3, HS2ST1, HS3ST3B1, HTATSF1, HTR1F, HTT, IAPP, IKZF1, IL17A, IL25, JMJD6, KCNA4, KCNB2, KCNE5, KIAA0087, KIAA1549L, KIF20B, KIF22,
KIF2C, KIR2DS1, KRT37, KRT83, KRT84, LAMB4, LENEP, LMF2, LMO1, LOC100130331, LOC100130741, LOC100131298, LOC100131510, LOC100507164, LPAL2, LRRC37BP1, LRRC8B, MADCAM1, MAGEB4, MAGOHB, MAN1A2, MAP6D1, MASP1, MATCAP2, MFAP3,
MGAT3, MKRN7P, MMP16, MRPS16, MSH6, MTMR7, MTNR1A, MUC8, MXD3, MYOF, NDUFA2, NDUFS3, NEIL3, NEMP1, NEUROD6, NMT1, NOS1, NPAS3, NPHP1, NPHP4, NPY2R, NR6A1, NTN1, NUP160, OCLM,
OR1F2P, OR2B2, OR2B6, OR2J2, OR7E19P, OS9, PACC1, PCDHA2, PCDHB12, PCIF1, PCNX1, PDE12, PDE3A, PDE6C, PKD1L1-AS1, PKD2L1, PLCL2, PLK4, PMCHL1, PPEF2, PPP2R5A, PPP5C, PRELID3A, PRPF4, PSMD5,
PTTG2, RAD21L1, RAD51, RBBP9, RBL1, RECK, RFC1, RFX3, RGCC, RHO, RNF114, RNF41, RNFT1, RNGTT, RPL30, RPS20, RREB1, RRM2, RRP8, SCAND2P, SDC1, SEMG2, SH3BP2, SH3GL3, SLC15A1,
SLC25A30, SLC35A1, SLC5A4, SLC5A5, SMCHD1, SMIM8, SNRNP27, SNX13, SNX15, SNX4, SOCS7, SOS2, SOX30, SPACA1, SPDEF, SSX3, ST14, STAMBPL1, SUZ12, SYDE1, TAF6L, TAF7L, TBC1D1, TBC1D2B, TEDC2,
TES, TEX13B, TFDP3, TFEC, THAP9, TIGD6, TIMELESS, TLL1, TMEM115, TMEM143, TMOD2, TNFSF18, TNP2, TOP3A, TOPBP1, TP53AIP1, TRAIP, TRD, TRIM48, TRPC3, TSFM, TTLL4, TTTY2, TVP23B, TXK,
UAP1L1, UBA6, UNC93A, USP15, USP24, VBP1, VN1R1, VPS50, WDR55, WNT8B, ZBTB48, ZCCHC4, ZDHHC17, ZFP37, ZKSCAN3, ZNF185, ZNF226, ZNF235, ZNF287, ZNF335, ZNF384, ZNF41, ZNF45, ZNF492, ZSCAN12

Set: CDK4 knockdown 96h HT29
